pheniramine-1910
Homo sapiens, Harmonizome dataset CMAP Signatures of Differentially Expressed Genes for Small Molecules

Set type: small molecule perturbation
Association: gene-small molecule associations by differential expression of gene following small molecule perturbation
Measurement: gene expression by microarray

Increased expression (98):
AK1, ALDOB, AMT, ANKRD36B, ARFRP1, ARHGEF15, ATG13, BCAS4, BCL7C, BLTP1, BMPR1A, BRD1, BRD3OS, C1orf116, CDC42EP2, CDH8, CIZ1, CLPB, CNNM4, COL5A3, DUS2, EDA, EPN2, ERMP1, FASTK,
FH, FHOD1, FSCN1, GAMT, GATB, GIT2, GRK6, GSAP, H2BC10, HIF1AN, HINFP, HMGB3P1, HOMER2, IGKV1D-13, ING4, INHBC, IRF2BP1, KCNN4, KLF12, KPTN, KRIT1, LBP, LIAS, LRRC40, MAPK8IP3,
MCF2L, MICALL2, MPHOSPH9, MRPL57, MUC1, MYL10, MYL9, MYO9A, MZT2B, NRSN2, NSUN5P1, NUDT2, ONECUT2, PATZ1, PCGF2, PHKG2, PRB1, PREP, PRKAB1, PTK6, PTPRF, QTRT1, RBL2, REC8, RECQL5,
RHOQ, RNGTT, RPS6KB1, SAMHD1, SFPQ, SGTA, SIN3B, SLC10A1, SMURF1, SNX1, SRC, TMEM80, TPSG1, TRA2A, TSKU, TSPAN15, USF2, UTRN, WDR18, YLPM1, ZMYM4, ZNF277, ZNF701

Decreased expression (98):
ABCB7 ABHD3 ADAT1 ARHGEF10L ARMC6 BACE1 BEX1 BIRC3 CASZ1 CENPM CHPF CLASRP CROT CTAGE9 CTDNEP1 CXCL6 DMBT1 E2F8 EHD4 ERO1A GALNT6 GDI1 GNPDA1 GPR27 GRPR
GSTK1 GTF2F2 H1-0 H2AC25 HDAC9 HOXA5 HS3ST3A1 IRS1 JADE3 KAT2B KRT34 KRT6A KRT86 LMTK1 MACIR MANSC1 MAPK3 MBOAT2 MT1HL1 NAA50 NDUFB6 NDUFS4 OCEL1 OGDH OR7E156P
PALS2 PARM1 PARP16 PEX12 PLEKHF1 PLEKHO2 PMS2P5 PPP1R9A PSAT1 RAB11FIP1 RHBDF1 RNF122 RPL23AP7 RWDD3 SCAF8 SCMH1 SERPINE2 SLC25A10 SLC29A3 SLC31A1 SLC35C1 SLC9A1 SNX24 SOD3 SYF2
SYNE2 TAC3 TEAD1 TFB2M TIPRL TRAPPC6A TRIM8 TRPM2 TSEN2 TSPAN32 TULP4 TWSG1 UGP2 UNC13B USP6 VEGFC VPS39 YARS2 ZCCHC10 ZNF175 ZNF354A ZNF623 ZNF85
